Organism: Homo sapiens
Source: CM4AI KOLF21J CRISPRi Gene Perturbation Atlas, Harmonizome

Up-regulated genes (251):
H4C11, AMN, SLC17A3, GPRASP3, DEFB134, CCL25, AVP, FCRL4, GGTA1, PTTG1, FRMPD1, GPR4, SPEF2, HBA2, OLFML1, RNF224, VSIR, GAST, RPL15, TMEM82, MMP10, C16orf78, NOG, IRX1, RGCC,
UPP2, SPN, FAM167A, NKAPL, ANKRD33, MAD2L1, SLC26A4, PCDHGB2, MC5R, LONRF2, TEKT2, DEPDC7, KLHL35, APOA5, LRRIQ3, GCSAM, CTDSP2, CCDC80, SPINK1, ARL13A, TRPV2, RPL38, IL12A, SLC9C2, LAMP5,
CBR1, PCDHB11, HIGD1C, TTR, ZNF536, ALLC, RPA4, TMEM196, METAP1D, DPF3, PECAM1, WNT11, CXCR4, GDA, C2orf78, FAM90A1, RPS21, PNMA5, C1QTNF9B, RAG2, PIH1D2, EIF2S3B, CPLX1, AKR7A3, PPBP,
TAS1R1, LYL1, ZNF804B, MAB21L1, SMIM11, SOFU1, ZNF419, MYH7B, FAM209B, ADH5, HRG, D2HGDH, UBE2L5, ROS1, SLC31A2, CORO1C, NT5C, TCP10L, ISCA2, CYP2J2, MANEA, ZFTRAF1, TMIE, LENG8, VN1R1,
TLR3, JAG1, TM4SF19, MEP1B, AVPR1A, PPP1R27, ZNF223, ZNF414, CHLSN, RUMY3, RSPO1, POTEI, UPK3BL2, ATP6V0E1, NME9, KCNJ2, SH2D6, CHFR, GPATCH4, CRH, ANGPTL1, FBXO38, SNTN, NYAP2, SNX20,
MBLAC1, KATNB1, TEX38, F2RL2, RUVBL2, SLC6A3, ROM1, LRCOL1, PYGO2, ZNF728, LILRB3, SLITRK1, CRIP2, PKN3, NPIPA8, RBMXL3, GNG8, PSD4, ITGAM, PRRX1, CDKN2A, UCN, RPL31, ADTRP, TF,
HORMAD2, MADCAM1, BMP2, CFAP43, SETSIP, LBHD1, CIMAP1B, CCR9, ASIC4, PRDM1, PRIMPOL, CACNA1F, CIITA, NWD2, SLC66A3, TRPC7, WNK4, ZNF394, OR56B1, PTMA, NYX, CD86, RAMP3, NOP2, SOWAHB,
ATP13A5, P2RX5, TUSC3, GJB1, SLC28A3, RNASE6, PROM2, KALRN, ZBED6, KCNA6, ZNF813, CFAP99, ZBTB35, ADGRG7, MUC13, ADAMTS7, PARP15, TDRD12, FAM178B, TRIM71, UMOD, NRXN1, SLC45A1, KBTBD11, HADH,
HNRNPUL1, GPR85, ART1, TMEM236, SHOX2, TTC16, ANKRD10, LIX1, LAMP2, TMA7, SEC14L1, SIVA1, RFESD, MRPL47, PNLDC1, FER1L6, RASGRP2, OR56A1, H2BC7, SLC46A2, CFAP61, LTF, TRPA1, VMAC, SNX14,
GFY, ARMH2, TXLNG, C13orf46, MAPK8IP2, COPS9, SLC20A2, MLN, CHCHD10, CLC, DNAL1, NPIPB9, C12orf57, PACS1, NME8, CHRNA10, KCNK12, PCDHGA3, PSMB6, OR2T8, PPP1R3C, ZNF165, EVPL, TEPSIN, FAM163A,
ARHGEF15

Silenced gene: DLG4
